Organism: Homo sapiens
Source: CM4AI KOLF21J CRISPRi Gene Perturbation Atlas, Harmonizome

Up-regulated genes (254):
PAK5, GDPD3, PRPS1, ABCG5, RSAD2, TUBB2A, RIIAD1, MAPK11, CPLX1, HAPLN2, MYOCOS, TIMM21, ANAPC2, RAB5C, PHTF1, BRCC3, NRAP, NKX3-2, SP5, CIAPIN1, PLIN1, SAMD9L, KCNA1, FBXO24, TMEM276-ZFTRAF1,
NOTCH3, LCN12, PCDHA3, IL36G, DCLRE1A, CABCOCO1, FAM180A, ERFL, CFL1, TPM2, PIWIL1, KCNN4, EEF1B2, MAPK12, LOC124902436, RNF128, CLEC3A, WDR55, OOSP1, MID1, IL21R, RPL18, TM9SF2, FAM153A, RPLP0,
GPR12, SIGLEC7, LRRC36, SH2D1B, C8orf74, TSR3, CFAP47, ITGA7, CD80, FSIP2, CRX, PCDHB4, RAB7B, SLC11A1, DLX3, MISP, LOC124903317, CXCL16, ANKRD6, ADH1A, COX7B, LRTM1, STARD5, LAMTOR5, SPRR2F,
COX8C, LRG1, FAM50A, ULBP1, SCN10A, REN, IGFL3, TULP2, SPMIP9, OCM2, RIOX1, CHST15, BANF1, LRRC25, SNX31, RBM20, CTH, TMEM42, TAS1R2, LAMTOR4, ASAH2, GNRH2, GPX4, CPEB1, SLC38A7,
SOCS4, APOL6, USP26, MTMR7, RTN4RL2, ETFDH, TMCC3, SOST, CLEC4D, GBP4, TMEM154, H3-3B, DMRTC1B, GRK1, PEX11A, SBK3, KCNH4, AVPR1A, TUBAL3, MOV10, VAX2, ANKRD23, CREB3L3, NKX6-3, RTL9,
ATOH8, SLC34A3, RD3, SIX1, GTF2H2C, CWC22, ARHGAP36, CD33, TMEM121, SLC22A25, MPL, SYT15, HDHD3, TMOD4, CBLIF, LOC124903372, WNT10B, GATA6, ACKR2, CDH17, MSX2, CAMK1G, LMNTD1, SSTR5, SKP1,
C9orf152, OR56A1, PSMA8, PRDX4, OOSP3, H2BC1, PSG3, RBM8A, CXCR6, TRPM8, TTF2, CARD16, ZNF726, PRSS57, C1QTNF1, PPP1CA, MFAP5, TP53RK, PLGLB1, NACA2, TNFSF10, RXFP2, MYL6, CPLX4, SMIM36,
SIGLEC16, TIFAB, BZW1, PRDX6, LAIR1, OR52K1, OR2AG2, CRIPTO3, TNFRSF19, ARHGAP40, PENK, TMIGD2, MRPL44, MUC20, EVI2A, TXNL4B, MUC13, MRPS6, RASL11B, HMGCL, KRT222, FAM177B, TAS2R50, CAPS, C3orf52,
BSND, PLA2G2D, PFN4, CD36, SEMA3G, KCNK9, CETN2, IL17REL, LDLRAD2, OR1C1, HPX, API5, BUD31, DBH, HKDC1, PROC, BTBD16, PSMD2, OTUD6A, LTK, CEMP1, HSD17B10, TM4SF5, GATA2, LRRC56,
CD22, SCGN, PKHD1L1, LGI1, ARMS2, AEN, HS3ST6, HSPD1, ICAM2, PLAAT2, GLYCTK, CD160, NLRP3, TPI1, SEMA3D, LOC114841035, TRPC5OS, GH1, AJM1, TAF7L, KLK11, DHCR24, CSF1R, ACAA1, TEAD2,
GLUD2, ERN2, SMPD1, LHX6

Silenced gene: GNPDA1
